Organism: Mus musculus
Source: Enrichr library Gene Perturbations from GEO
Set type: genes differentially expressed after knockdown, knockout, mutation or overexpression of the named gene
Resource: http://www.ncbi.nlm.nih.gov/geo/

Up-regulated or higher (315):
2410006H16Rik Ackr2 Ackr3 Acsl5 Adgre5 Ahsp AI447881 Akr1b1 Alox5ap Anp32b Ap1s3 Arrdc3 Asb2 Atp5f1b Atp5f1e Atp5mc3 Atp5mj AU020206 AW112010 BC028528 Bcl2a1a Bhlhe40 Blnk Ca2 Calr
Casp1 Cct7 Cd1d1 Cd274 Cd300lf Cd38 Cd3d Cd40 Cd52 Cd72 Cept1 Cfp Chil3 Cks1b Cks2 Cox4i1 Cox5a Cox6b1 Cox6c Cox7a2 Crip1 Ctla2a Ctse Ctss Ctsz
Cyba Cyfip1 Cyp39a1 Ddx3y Cr2 Dph5 Dtx1 Dusp16 Dusp2 Dusp22 Eef1d Eef1g Eif4a1 Eif5a Ell3 Elovl5 Epsti1 Fam111a Fbl Fcgr2b Ffar2 Fgd2 Gadd45g Gas5 Gbp10
Gbp2 Gbp3 Gbp7 Glrx5 Gm10221 Gm10268 Gm10269 Gm10335 Gm10709 Gm12191 Gm12508 Gm16374 GM2397 Gm3579 Gm6402 Gmnn Gns Gstp1 Gvin1 Gzma H2-DMb2 H2-K1 H2-M3 H2-Oa H2-Q6
H2-Q7 H2-T11-ps H2-T22 H2ac23 H2az1 H2bc4 H3f3b Hck Helz2 Hemgn Hint1 Hmbs Hmgb2 Hmgn2-ps1 Hpf1 Hsp90ab1 Hspa5 Hspd1 Hspe1 Id2 Ifi203 Ifi205 Ifi211 Ifi213 Ifi27
Ifi27l2a Ifi35 Ifi47 Ifih1 Ifit1bl1 Ifit2 Ifit3 Ifitm1 Ifitm3 Ift140 Ift27 Igtp Il2rg Impdh2 Irgm1 Irgm2 Isg15 Isg20 Itgal Itgb2 Itm2b Itm2c Klra3 Lcn2 Ldha
LOC100044627 LOC100503055 LOC100504949 LOC381765 LOC630855 LOC665506 Lpar6 Lrrk2 Ly6c1 Ly86 Lyst Lyz1 Lyz2 Map2k1 Mfhas1 Mki67 Mndal Mpeg1 Mreg Mrpl52 Mrps16 Mrps34 Ms4a4b Ms4a4c Ms4a6b
Naca Nae1 Ncf4 Ndufa3 Nedd4 Ngp Niban3 Nkg7 Nlrc5 Nme1 Nme2 Nod1 Myc Nop10 Notch2 Npm1 Oas1a Oas2 Odc1 Pabpc4 Pam16 Parp9 Pcna Pcp4 Pdcd4
Pde3b Pdia4 Pdlim2 Pgk1 Phf11d Plaat3 Pld4 Plgrkt Plxnc1 Plxnd1 Pold4 Polr2k Ppbp Prdx1 Psma5 Psmb10 Psmb8 Psmb9 Psme1 Psme2 Ptpn1 Ptpn18 Ran Ranbp1 Rasgef1b
Rassf5 Rhbdf1 Rilpl2 Rnf145 Rnf213 Rpl10a Rpl12 Rpl13a Rpl14 Rpl14-ps1 Rpl15 Rpl19 Rpl22l1 Rpl24 Rpl27 Rpl27a Rpl28 Rpl3 Rpl32 Rpl35 Rpl36 Rpl36a Rpl4 Rpl6 Rps14
Rps15 Rps17 Rps18-ps6 Rps19 Rps21 Rps27l Rps3 Rps6-ps2 Rps7 Rras2 Rrm2 Rsad2 Rtp4 Rtraf S100a8 S100a9 S1pr1 S1pr3 Scd1 Scd2 Sdhaf1 Sec61g Sem1 Serpina3g Slc25a4
Slc28a2 Slc4a1 Slfn4 Slfn8 Snhg6 Snhg8 Snord47 Snrnp25 Snrpe Snrpf Snrpg Snu13 Sod1 Srsf5 Stat1 Sumo1 Tasl2 Tbca Tbx21 Tgtp1 Tlr3 Tm6sf1 Tmem230 Tomm20 Trav9d-3
Trim30a Tsc22d1 Tshz1 Tspan31 Tuba1b Tubb5 Txn1 Tyrobp Ube2c Uqcrh Usp18 Vasp Xaf1 Zfas1 Zup1

Down-regulated or lower (285):
Sell Smim14 Alcam Parp1 Cd79b Tuba1a Adrb2 Gm2710 Macroh2a1 Xist Amy2a4 AI467606 Rap1a Iglv1 Arf6 Rpia Cd48 Rasgrp3 Rabac1 Slc30a5 Adam19 C030046G05 Vim Hvcn1 Trim25
Usf3 Rsrp1 Stt3b Myo5a Serp1 Ywhaz Jtb Gga2 Limd1 Dhx40 3930401B19Rik Stk26 Ubc Arid1a Klhl24 Bptf S100a10 Sh3bgrl3 LOC433053 Igkv12-46 Chchd10 Snx2 Cggbp1 Antxr2 Stap1
Sorl1 Iglc3 Kmt2e Rpl17 Igkv6-23 Dnaja1 Gnb2 S100a11 Klf2 Serinc3 Actb Cd81 Cnp Rpl7a Cop1 Hspa1a Cmah Ptma Lcp1 9530053H05Rik Cd200 Cd55 Tcf4 Ubl3 Abca1
B3gnt5 Uba52 Mbnl1 Arhgdib Foxp1 Rpl39-ps1 Slc38a2 Tec Erdr1x Sat1 Gsn Ccm2 Selenop Rftn1 Rap1b Rpl23a Ly6d Cytip Crisp3 Ccr7 LOC100048499 Fchsd2 Sirt1 Cd36 Cxcr5
Jak1 Myadm BC035044 Card6 S100a6 Uchl3 Ets1 Hmgcs1 Fam107b Egr1 Ctsc Fh1 Tpt1 Hba-a2 P2ry10 Ca1 1200015M12Rik Calm1 Dhx15 Gm4076 Rpl11 LOC100504348 Stk4 Gpr171 Stk17b
H3f5 Gmfg Cd37 Dynlt3 Dap Rad17 Gm13430 Tsc22d3 Tagap1 Gm6788 Foxo1 3830612M24 A130040M12Rik Clk1 Tmod3 Ep300 H3f3a Tspan13 Txnip Fth1 Ptbp3 Idh3g Mef2c Bach2 Akna
Fcmr Pten Rbmxl1 Rpl9 Tnfrsf13c Lmbrd1 Jchain Mtpn Zfp36l2 Ppp3ca Fxyd5 Pxdc1 Iglc2 Crlf3 Gpr155 Ubb-ps Psenen Eif2ak3 Cbfb Hnrnpul1 Lbr Lsp1 Abhd17b Emp3 F13a1
Man1a E430024C06RIK H2-Ob Igha Sbk1 Tcp11l2 Brwd1 Neurl3 Actg1 Pbrm1 Marchf1 Hbb-b1 Cnn2 Dazap2 Luc7l3 St3gal6 Cd74 Cacybp Dnajc7 Nedd9 Mknk2 Gpd1l Klhl6 Herpud1 Btla
Fbxo11 Hexb Smap2 Cxcr4 Btg1 D17H6S56E-5 Irf4 BC094435 Sp3 Ddx6 Tab2 Zfp36l1 Paip2 Stx7 Ivns1abp Cltc LOC100503721 Dynll1 Cd69 Brd2 Clec2d Rab30 Tmem64 Zfp318 Rps27rt
Dock11 Smpdl3a Hspa1b Kmo Ctsh Eef1a1 Jund Srsf9 Lilrb4a Pde7a Ccdc71l Tent5a Gimap7 Ighm Ywhaq Eef1b2 Mat2b Vpreb3 Lrrc8a Iqgap1 Hepacam2 Sgk1 Fcrla Csnk1g3 Rfx7
Morf4l1-ps1 Mylip Rpl8 Serinc5 Rfk Mat2a Kctd14 Rps29 St8sia4 Ighv14-2 Igkv8-30 Bcl6 Retreg1 Fli1 Fcer2a St6gal1 Lmo2 Pptc7 Add3 Asnsd1 Ints4 Cerk Ppp4r2 Coro1a Plekha2
Sesn1 Txndc5 Filip1l Tpm4 Ppp1cc Arpc5 Dnajb1 Tprg1l Hmgn1 Pxk

Set: Irf4 KO mouse GSE51932 sample 2774
Study: GSE51932
